Organism: Homo sapiens
Source: Enrichr library LINCS L1000 Chem Pert
Set type: genes differentially expressed after treatment with a drug or compound
Resource: https://clue.io/

Up-regulated or higher (41):
MET, CD9, MSLN, PDGFC, HPGD, LGALS8, EDN1, HLA-B, IGFBP7, TSPAN4, ASPH, HLA-C, DARS1, GRB7, PRUNE2, RPS4Y1, EPAS1, BACE2, IL32, RGCC, KCNMA1, ALOX5AP, SH3BGRL3, PRSS23, MAFF,
RAB4A, PDZK1IP1, IFI6, MGLL, TSC22D1, TPM1, CLDN10, CEP57, DYNLT3, FEZ2, SPARC, GNB5, CAV2, ANXA1, DDX3Y, PAPSS2

Down-regulated or lower (31):
- FOLR1 (folate receptor alpha)
- XIST (X inactive specific transcript)
- IGFBP5 (insulin like growth factor binding protein 5)
- DICER1 (dicer 1, ribonuclease III)
- AKR1C2 (aldo-keto reductase family 1 member C2)
- HPRT1 (hypoxanthine phosphoribosyltransferase 1)
- AKR1C3 (aldo-keto reductase family 1 member C3)
- LUM (lumican)
- ANK2 (ankyrin 2)
- CFD (complement factor D)
- PCDH9 (protocadherin 9)
- PEG10 (paternally expressed 10)
- PDGFRA (platelet derived growth factor receptor alpha)
- PBK (PDZ binding kinase)
- MAL (mal, T cell differentiation protein (MAL blood group))
- PAK1IP1 (PAK1 interacting protein 1)
- TMT1A (thiol methyltransferase 1A)
- TSPYL5 (TSPY like 5)
- IFRD1 (interferon related developmental regulator 1)
- COL6A3 (collagen type VI alpha 3 chain)
- IGKV4-1 (immunoglobulin kappa variable 4-1)
- AKR1C1 (aldo-keto reductase family 1 member C1)
- GPC3 (glypican 3)
- POU2AF1 (POU class 2 homeobox associating factor 1)
- EIF5A (eukaryotic translation initiation factor 5A)
- YWHAE (tyrosine 3-monooxygenase/tryptophan 5-monooxygenase activation protein epsilon)
- CDC42 (cell division cycle 42)
- CHST2 (carbohydrate sulfotransferase 2)
- SUPV3L1 (Suv3 like RNA helicase)
- GPX2 (glutathione peroxidase 2)
- TIMM9 (translocase of inner mitochondrial membrane 9)

Gene list: LJP005 HT29 24H-GSK-690693-1.11
